Terfenadine_A-427
Homo sapiens, Harmonizome dataset Tahoe Therapeutics Tahoe 100M Perturbation Atlas

Terfenadine perturbation in A-427 cell line (Tahoe Therapeutics)

Set type: drug perturbation
Association: gene-drug perturbation associations by differential expression of gene following drug perturbation
Measurement: gene expression by RNA-seq

Increased expression (100):
- SCD (stearoyl-CoA desaturase)
- SEMA3A (semaphorin 3A)
- VIM (vimentin)
- EEF2 (eukaryotic translation elongation factor 2)
- SLC7A11 (solute carrier family 7 member 11)
- RPS12 (ribosomal protein S12)
- EHBP1 (EH domain binding protein 1)
- HMGA2 (high mobility group AT-hook 2)
- RPL35A (ribosomal protein L35a)
- INTS6 (integrator complex subunit 6)
- GARS1 (glycyl-tRNA synthetase 1)
- OLR1 (oxidized low density lipoprotein receptor 1)
- PFN1 (profilin 1)
- ERC1 (ELKS/RAB6-interacting/CAST family member 1)
- RPS8 (ribosomal protein S8)
- ANKS1B (ankyrin repeat and sterile alpha motif domain containing 1B)
- RAB7A (RAB7A, member RAS oncogene family)
- JMJD1C (jumonji domain containing 1C)
- NRXN3 (neurexin 3)
- FTH1 (ferritin heavy chain 1)
- ADIPOR2 (adiponectin receptor 2)
- RPL37A (ribosomal protein L37a)
- RACK1 (receptor for activated C kinase 1)
- ANK2 (ankyrin 2)
- DDIT3 (DNA damage inducible transcript 3)
- RIMS2 (regulating synaptic membrane exocytosis 2)
- EIF2S2 (eukaryotic translation initiation factor 2 subunit beta)
- TNFRSF10B (TNF receptor superfamily member 10b)
- PITPNC1 (phosphatidylinositol transfer protein cytoplasmic 1)
- IMMP2L (inner mitochondrial membrane peptidase subunit 2)
- LPP (LIM domain containing preferred translocation partner in lipoma)
- DENND5A (DENN domain containing 5A)
- IGF2BP2 (insulin like growth factor 2 mRNA binding protein 2)
- PCDH9 (protocadherin 9)
- MBD5 (methyl-CpG binding domain protein 5)
- RPS3 (ribosomal protein S3)
- NFE2L1 (NFE2 like bZIP transcription factor 1)
- RNF213 (ring finger protein 213)
- ARIH1 (ariadne RBR E3 ubiquitin protein ligase 1)
- MAP1B (microtubule associated protein 1B)
- HERC4 (HECT and RLD domain containing E3 ubiquitin protein ligase 4)
- NEBL (nebulette)
- CAMK2D (calcium/calmodulin dependent protein kinase II delta)
- RPL23 (ribosomal protein L23)
- DIP2B (DIP2 acetate--CoA ligase B (putative))
- MARCHF4 (membrane associated ring-CH-type finger 4)
- PEG10 (paternally expressed 10)
- RABGAP1L (RAB GTPase activating protein 1 like)
- JUN (Jun proto-oncogene, AP-1 transcription factor subunit)
- FTL (ferritin light chain)
- CITED2 (Cbp/p300 interacting transactivator with ED-rich tail 2)
- RPL36 (ribosomal protein L36)
- CEP112 (centrosomal protein 112)
- PDGFC (platelet derived growth factor C)
- IGF2 (insulin like growth factor 2)
- ASXL2 (ASXL transcriptional regulator 2)
- ZNF638 (zinc finger protein 638)
- PARD3B (par-3 family cell polarity regulator beta)
- FSTL5 (follistatin like 5)
- MAML3 (mastermind like transcriptional coactivator 3)
- NFIB (nuclear factor I B)
- FLNA (filamin A)
- RPS27 (ribosomal protein S27)
- PCBP1 (poly(rC) binding protein 1)
- BCL6 (BCL6 transcription repressor)
- HDAC9 (histone deacetylase 9)
- LRBA (LPS responsive beige-like anchor protein)
- LRMDA (leucine rich melanocyte differentiation associated)
- NFAT5 (nuclear factor of activated T cells 5)
- KLF6 (KLF transcription factor 6)
- EGR1 (early growth response 1)
- PCBP2 (poly(rC) binding protein 2)
- WWOX (WW domain containing oxidoreductase)
- TIMP2 (TIMP metallopeptidase inhibitor 2)
- PLP2 (proteolipid protein 2)
- SESN2 (sestrin 2)
- PACS1 (phosphofurin acidic cluster sorting protein 1)
- HLA-A (major histocompatibility complex, class I, A)
- AFF4 (ALF transcription elongation factor 4)
- L3MBTL4 (L3MBTL histone methyl-lysine binding protein 4)
- SERTAD2 (SERTA domain containing 2)
- ASXL1 (ASXL transcriptional regulator 1)
- PRKCE (protein kinase C epsilon)
- MBNL1 (muscleblind like splicing regulator 1)
- HOMER1 (homer scaffold protein 1)
- ETV6 (ETS variant transcription factor 6)
- ZBTB20 (zinc finger and BTB domain containing 20)
- TBL1X (transducin beta like 1 X-linked)
- NEGR1 (neuronal growth regulator 1)
- LGALS12 (galectin 12)
- TBC1D5 (TBC1 domain family member 5)
- RPS26 (ribosomal protein S26)
- PABPC1 (poly(A) binding protein cytoplasmic 1)
- ERO1A (endoplasmic reticulum oxidoreductase 1 alpha)
- FASN (fatty acid synthase)
- PIK3R3 (phosphoinositide-3-kinase regulatory subunit 3)
- FAT1 (FAT atypical cadherin 1)
- KSR2 (kinase suppressor of ras 2)
- INTS4 (integrator complex subunit 4)
- AKT3 (AKT serine/threonine kinase 3)

Decreased expression (100):
GAPDH AREG HSP90B1 PTMA STARD4 ERRFI1 HNRNPA2B1 ATP5F1B MMP12 NPM1 ALDH1A1 CALM2 SLC2A3 SERPINB2 CELF2 ITGB1 LMO7 TMSB10 MYL12B NCAPD2 NUCKS1 MGAT4C TUBA1B CPOX HNRNPU
HSP90AA1 XPO1 ADGRG6 EGLN1 DKK1 ACTR2 TM4SF1 NDUFV2 RPS24 LRPPRC IFIH1 BIRC2 AHNAK PPP6R3 PRKDC CLTC IL6ST ZNF804A SMURF2 PTGES3 VDAC1 TMEM123 CXADR ASPH RRM2
CENPF RPS21 SETD5 TPI1 TPT1 HSPA4 RPL38 EIF4G1 PRR11 KDM3A ZNF217 RPS2 TOP2A YBX3 TAF15 EIF4A2 NKTR SMC4 RPS6 ECT2 H1-0 HDLBP PDE4B RPL8 RPL19
FXR1 CCT4 KIF5B TUBB CCT8 AP3B1 H3-3B AXIN2 CEP192 CHCHD2 CDK17 EIF3A MKI67 THOC2 CANX CSE1L GNB4 HNRNPA3 NCOR1 BIRC3 POTEF MYL12A R3HDM1 ITGA2 AFG3L2
